Organism: Mus musculus
Source: Enrichr library Gene Perturbations from GEO
Set type: genes differentially expressed after knockdown, knockout, mutation or overexpression of the named gene
Resource: http://www.ncbi.nlm.nih.gov/geo/

Up-regulated or higher (316):
Aard, Abhd17a, Acaa1a, Acly, Acvr2b, Adprh, Alyref, Aprt, Arpc3, Atad3a, Atp1a1, Atp5if1, Atp5mc3, Aurkaip1, Btf3, Cand1, Caprin1, Ccno, Cct3, Cct6a, Cdc5l, Cdca7, Cdk5rap3, Cenpa, Cetn3,
Chaf1b, Col18a1, Cox4i1, Coxfa4, Cpsf4l, Csnk1g2, Csrp2, Cst3, Cstf1, Ctnnal1, D030056L22Rik, Dcaf4, Dcakd, Ddx39b, Degs1, Dnmt3b, Dpp3, Dynll1, Ebna1bp2, Eef1d, Eef1g, Eef2, Eif1a, Eif2b5, Eif2s2,
Eif3d, Eif3g, Eif3i, Eif3l, Eif4a1, Eif4h, Eif5, Elovl5, Elp3, Emc10, Eno1, Erdr1x, Esrp1, Esrrb, Fam3c, Fbxo15, Fdps, Fkbp11, Fkbp4, Fnta, Fntb, Fth1, Fubp3, Fus, Fxyd6,
G3bp1, Gadd45a, Gadd45g, Galk1, Gar1, Gart, Gdf3, Gemin4, Gfus, Gga2, Gins4, Gldc, Gm10052, Gm10145, Gm5643, Gpi1, Gpx4, Gspt1, Gsta4, Gstp2, Gtpbp4, H2ac10, H2ac12, H2ac13, H2ac15,
H2ac20, H2ac21, H2ac22, H2ac7, Hat1, Hbp1, Hirip3, HIST1H2AP, Hmga1, Hmgb2, Hnrnpa2b1, Hnrnph1, Hnrnpm, Hpf1, Hsp90ab1, Hsp90b1, Hspa8, Hspd1, Hsph1, Idh3g, Ifitm1, Ifitm2, Imp3, Igfbp2, Imp4,
Impdh2, Irf1, Isy1, Bri3, Lamtor4, Lbr, Ldb1, Ldha, Lefty1, Liph, Llgl2, Lrrc8d, Luc7l3, Maf1, Maged1, Manba, Mapre1, Mat2a, Matr3, Mcm2, Mcm5, Med30, Mettl2, Mien1, Mif,
Mlf2, Mns1, Mrpl17, Mrpl28, Mrpl40, Mrps12, Mrps17, Mrps24, Msh6, mt-Nd4, Mtch1, Mup6, Naa10, Naca, Nap1l1, Nasp, Ndufa13, Ndufs6, Ndufv1, Ngdn, Nhp2, Nid2, Npm1, Npm3, Npm3-ps1,
Nrdc, Nsmce1, Nt5dc2, Nucleolin, Nudc, Orc5, Otulin, Park7, Pde1b, Pdha1, Pdia3, Pdpn, Pes1, Pfkl, Phc1, Pim3, Pla2g10, Plekhf2, Pold1, Pold2, Polr1c, Polr2h, Pomp, Pop4, Ppia,
Ppid, Ppif, Ppp1r1a, Ppp2ca, Ppp4c, Prdx1, Prdx4, Prmt1, Prmt5, Psma2, Psma4, Psma7, Psmb1, Psmb2, Psmc2, Psmd1, Puf60, Pwwp3a, Pycr2, Rabggtb, Ralbp1, Ranbp1, Rlim, Rn18s, Snurf,
Rnf44, Rpa1, Rpl18, Rpl19, Rpl22, Rpl27, Rpl32, Rpl36al, Rps10, Rps14, Rps21, Rps25, Rps27a, Rps4l, Rps5, Rps6, Rrp12, Rsl1d1, Ruvbl2, Sae1, Sall4, Selenoh, Septin11, Sf3b3, Sgk1,
Slc25a5, Slc27a2, Slc7a7, Smn1, Sms-ps, Snhg5, Snrpd1, Snrpd2, Snrpd3, Snrpf, Socs2, Sod2, Spink1, Srm, Srrt, Srsf1, Srsf2, Srsf5, Srsf7, Srsf9, Stab1, Stip1, Stt3b, Sumo2, Tbcb,
Tcea3, Tdrd12, Tead2, Tet1, Tex19.1, Tfap2c, Tfcp2l1, Tfrc, Tle4, Tlk1, Tmem11, Tmem208, Tmem254, Tnks2, Tra2a, Trh, Trim28, Tubb2b, Tubb5, Tufm, Twf2, Txnip, Ubap2, Ubb, Ubb-ps,
Ubg, Ubr5, Upp1, Uqcr11, Uri1, Usp28, Vdac1, Vkorc1, Xbp1, Xpnpep1, Ybx1, Yeats4, Ythdc1, Zcrb1, Zfp219, Zfp985

Down-regulated or lower (284):
2610036A22Rik, Acot13, Acta2, Actb, Actn1, Adat2, AF067061, Afdn, Amfr, Amotl1, Antkmt, Anxa2, Anxa3, Anxa5, Arl6ip1, Arl8a, Arpc2, Asah1, Asns, Atf5, Atp5f1b, Atp5mf, Atp6ap1, Atp6v0e, Atp6v1a,
Atxn2, B2m, Bag3, Bcat1, Bex3, Bhlhe40, Bscl2, Ca4, Capns1, Ccdc120, Ccn1, Ccn2, Ccng1, Cct4, Cd151, Cd63, Cd81, Cdc20, Cdv3, Chac1, Chchd10, Cited2, Cldn4, Cldn6, Cmtm7,
Cnih4, Col4a1, Cops6, Cox10, Cox14, Cox6b1, Cox6c, Cryzl1, Csnk1e, Csrp1, Cstb, Ctnna1, Cul4b, D8Ertd738e, Ddah1, Ddit4, Dmac1, Dnajc5, Dnmt3l, Dppa5a, Dstn, Dusp1, Dusp6, Dync1i2, Eef1a1,
Eef1b2, Egr1, Eif1, Eif4ebp2, Eif6, Elob, Errfi1, Etf1, F2r, Fabp3, Faf1, Farsb, Fkbp1a, Ftl1, G3bp2, Gab1, Gabarap, Gapdh, Gars1, Ggnbp2, Ginm1, Gja1, Gm10029, Gm12816, Gm6548,
Gng10, Grb10, H19, H2ax, H2az1, H3c13, H3f3b, Hibadh, Hikeshi, Hint1, Hmgn3, Hnrnpc, Hspa9, Hspb1, Hspb6, Hspb8, Id1, Idh2, Ier3, Ifitm3, Itga3, Kif22, Klf2, Klf5, Klf6,
Klf9, Krt18, Krt8, Krtcap2, Lamp1, Lgals1, Litaf, Lmo4, M6pr, Marcks, Mcl1, Mcts1, Mdk, Mdm2, Metrn, Mrpl24, Mrpl53, Mrpl9, mt-Co2, Mthfd2, Myadm, Myl12b, Myl6, Nanog, Nbdy,
Ndufa12, Ndufa2, Ndufb6, Nedd8, Niban2, Nme1, Noct, Nop56, Nop58, Nr6a1, Nupr1, Nxt2, Odc1, Ooep, Oxct1, Pa2g4, Pabpc1, Pcbp1, Pdhb, Pdlim7, Pfdn2, Phf5a, Phlda1, Pid1, Pkm,
Plp2, Polr1h, Polr2g, Pop5, Ppic, Ppp1r18, Ppp1r2, Ppp2cb, Pramel39-ps, Prc1, Prkacb, Prnp, Prr13, Psat1, Psenen, Psmb6, Psmd14, Psmd4, Ptp4a2, Lars1, Rab15, Rab8a, Rangap1, Rap1b, Rassf1,
Rbms1, Rdm1, Reep3, Renbp, Rnf181, Rnu6, Rpl12, Rpl23, Rpl26, Rpl29, Rpl3, Rpl34, Rpl35, Rpl36a, Rpl37, Rpl38, Rpl41, Rpl7l1, Rpl9, Rplp1, Rplp2, Rpn2, Rpp21, Rps11, Rps12,
Rps16, Rps19, Rps2, Rps26, Rps29, Rps3, Rps4x, Rps8, Rras, Rtl8a, Ryk, S100a10, S100a11, S100a6, Sbds, Sec61g, Serpinh1, Sif1, Slc2a3, Snrpb, Sparc, Sqstm1, Ss18l2, Ssu72, Sumo1,
Supt4b, Tacstd2, Taf10, Tagln2, Tax1bp3, Tbca, Tceal9, Timmdc1, Timp1, Tmem184b, Tmem234, Tmem242, Tmem59, Tmsb10, Tmsb4x, Tnfrsf12a, Tpm1, Tpm4, Trappc4, Tuba1b, Tubb6, Ubl5, Uqcrc2, Uqcrh, Utp11,
Vps29, Xlr4a, Xtbd1, Ywhaz, Zfand3, Zic3, Zscan4c, Zwint, Zyx

Gene list: Trpm7 KO mouse GSE55578 sample 3039
Study: GSE55578
